# TAK-901_NCI-H23

Organism: Homo sapiens
Source: Harmonizome dataset Tahoe Therapeutics Tahoe 100M Perturbation Atlas
Set type: drug perturbation
Association: gene-drug perturbation associations by differential expression of gene following drug perturbation
Measurement: gene expression by RNA-seq

TAK-901 perturbation in NCI-H23 cell line (Tahoe Therapeutics)

Increased expression (100):
AKAP12, GRAMD1B, ERRFI1, HSP90AB1, TXNRD1, IMMP2L, HERC4, HIVEP2, PDE4D, KPNA4, ELL2, ZFAND3, TRIO, PDE10A, EEF2, YBX3, MCL1, ATP1B3, ATP11A, THSD4, SEMA3C, DOCK5, TFPI2, TPM3, PPP6R3,
HNRNPA2B1, DDX5, ANO6, JMJD1C, HNRNPA1, EEF1A1, FMNL2, STYK1, PITPNC1, RAB7A, RICTOR, PABPC1, MYH9, ZNF638, EXT1, ITGB1, SMURF2, CSGALNACT1, NHS, DST, NABP1, NIPBL, SFPQ, GPHN, LRPPRC,
NFAT5, BRD2, SNRNP200, HSPA8, IGF1R, PDLIM5, RBM25, PCBP2, IPO7, EML4, ZSWIM6, ERC1, CALD1, RBM39, VMP1, VPS13B, YAP1, MDGA2, EIF4G2, WNK1, PHLDB2, DNAJC5, SRRM2, SIPA1L1, EXOC6B,
AFF3, POLR2A, ATP13A3, KTN1, PRKDC, KCNQ5, SNAP25, TRIP12, MARCHF4, RUNX1, ITGA2, NR4A3, ADAR, SRGAP1, DCBLD2, SMAD3, ASAP1, WDR43, IGF2BP3, ARIH1, EIF4B, CAMTA1, HNRNPM, UBE2D3, OLR1

Decreased expression (100):
- GAPDH (glyceraldehyde-3-phosphate dehydrogenase)
- VIM (vimentin)
- HSPA5 (heat shock protein family A (Hsp70) member 5)
- PTMA (prothymosin alpha)
- HSP90B1 (heat shock protein 90 beta family member 1)
- TMSB10 (thymosin beta 10)
- SCD (stearoyl-CoA desaturase)
- ERO1A (endoplasmic reticulum oxidoreductase 1 alpha)
- RPS21 (ribosomal protein S21)
- RPL35A (ribosomal protein L35a)
- HLA-B (major histocompatibility complex, class I, B)
- IFI6 (interferon alpha inducible protein 6)
- RPLP1 (ribosomal protein lateral stalk subunit P1)
- YWHAB (tyrosine 3-monooxygenase/tryptophan 5-monooxygenase activation protein beta)
- GNAS (GNAS complex locus)
- MYL12B (myosin light chain 12B)
- CANX (calnexin)
- MARCKS (myristoylated alanine rich protein kinase C substrate)
- RPS8 (ribosomal protein S8)
- TPM4 (tropomyosin 4)
- S100A6 (S100 calcium binding protein A6)
- TOP2A (DNA topoisomerase II alpha)
- EGR1 (early growth response 1)
- RPL34 (ribosomal protein L34)
- H1-0 (H1.0 linker histone)
- MYL12A (myosin light chain 12A)
- MT2A (metallothionein 2A)
- TPT1 (tumor protein, translationally-controlled 1)
- ACTG1 (actin gamma 1)
- PDIA4 (protein disulfide isomerase family A member 4)
- GFPT1 (glutamine--fructose-6-phosphate transaminase 1)
- CALR (calreticulin)
- UBC (ubiquitin C)
- NUCKS1 (nuclear casein kinase and cyclin dependent kinase substrate 1)
- RPS24 (ribosomal protein S24)
- RPS19 (ribosomal protein S19)
- IGF2 (insulin like growth factor 2)
- RPLP0 (ribosomal protein lateral stalk subunit P0)
- RPL23 (ribosomal protein L23)
- FTL (ferritin light chain)
- RPS27 (ribosomal protein S27)
- LMAN1 (lectin, mannose binding 1)
- CAVIN1 (caveolae associated protein 1)
- RAD51B (RAD51 paralog B)
- UBE2V1 (ubiquitin conjugating enzyme E2 V1)
- PPDPF (pancreatic progenitor cell differentiation and proliferation factor)
- RPL31 (ribosomal protein L31)
- TMEM263 (transmembrane protein 263)
- FMN1 (formin 1)
- RPL19 (ribosomal protein L19)
- UBB (ubiquitin B)
- S100A10 (S100 calcium binding protein A10)
- RYR3 (ryanodine receptor 3)
- ARPC2 (actin related protein 2/3 complex subunit 2)
- RPL12 (ribosomal protein L12)
- RPL8 (ribosomal protein L8)
- ZMYND8 (zinc finger MYND-type containing 8)
- FSCN1 (fascin actin-bundling protein 1)
- RPS25 (ribosomal protein S25)
- SMC4 (structural maintenance of chromosomes 4)
- WSB1 (WD repeat and SOCS box containing 1)
- TUBA1B (tubulin alpha 1b)
- EIF1 (eukaryotic translation initiation factor 1)
- KPNB1 (karyopherin subunit beta 1)
- PNRC1 (proline rich nuclear receptor coactivator 1)
- EIF2AK1 (eukaryotic translation initiation factor 2 alpha kinase 1)
- ARHGAP5 (Rho GTPase activating protein 5)
- P4HB (prolyl 4-hydroxylase subunit beta)
- PFN1 (profilin 1)
- ZKSCAN1 (zinc finger with KRAB and SCAN domains 1)
- RPL38 (ribosomal protein L38)
- TPM2 (tropomyosin 2)
- HLA-E (major histocompatibility complex, class I, E)
- RPS15 (ribosomal protein S15)
- STAT1 (signal transducer and activator of transcription 1)
- COPB2 (coat protein complex I subunit beta 2)
- CCT4 (chaperonin containing TCP1 subunit 4)
- LDHA (lactate dehydrogenase A)
- BSG (basigin (Ok blood group))
- IRF2BP2 (interferon regulatory factor 2 binding protein 2)
- PDIA3 (protein disulfide isomerase family A member 3)
- ARL6IP1 (ARL6 interacting reticulophagy regulator 1)
- RSF1 (remodeling and spacing factor 1)
- WASF2 (WASP family member 2)
- TOMM20 (translocase of outer mitochondrial membrane 20)
- GORASP2 (golgi reassembly stacking protein 2)
- RPS27A (ribosomal protein S27a)
- SSR2 (signal sequence receptor subunit 2)
- RPS14 (ribosomal protein S14)
- NIPSNAP2 (nipsnap homolog 2)
- PREPL (prolyl endopeptidase like)
- LMNA (lamin A/C)
- TUBB (tubulin beta class I)
- SSR3 (signal sequence receptor subunit 3)
- DEK (DEK proto-oncogene)
- ARPC1B (actin related protein 2/3 complex subunit 1B)
- SGO2 (shugoshin 2)
- RPL32 (ribosomal protein L32)
- NCOA7 (nuclear receptor coactivator 7)
- RPS13 (ribosomal protein S13)
